MGS823 Murine age20wk low fat diet quad v gastroc GSE17576
Mus musculus, Enrichr library SysMyo Muscle Gene Sets

Study: GSE17576
Set type: genes differentially expressed in disease samples or models against controls
Resource: http://sys-myo.rhcloud.com/

Up-regulated or higher (139):
- 4930512H18Rik (RIKEN cDNA 4930512H18 gene)
- Camk1 (calcium/calmodulin-dependent protein kinase I)
- Ctsl (cathepsin L)
- Ifi27l2a (interferon, alpha-inducible protein 27 like 2A)
- B3galt1 (UDP-Gal:betaGlcNAc beta 1,3-galactosyltransferase, polypeptide 1)
- Jph2 (junctophilin 2)
- Sort1 (sortilin 1)
- Itgb1bp2 (integrin beta 1 binding protein 2)
- Ppp4r2 (protein phosphatase 4, regulatory subunit 2)
- Hnmt (histamine N-methyltransferase)
- Dcun1d2 (defective in cullin neddylation 1 domain containing 2)
- Plekha2 (pleckstrin homology domain containing A2)
- Ldhd (lactate dehydrogenase D)
- Zfhx4 (zinc finger homeodomain 4)
- St3gal2 (ST3 beta-galactoside alpha-2,3-sialyltransferase 2)
- Uso1 (USO1 vesicle docking factor)
- Alpk2 (alpha-kinase 2)
- Ostm1 (osteopetrosis associated transmembrane protein 1)
- Mylk2 (myosin, light polypeptide kinase 2, skeletal muscle)
- Osbpl1a (oxysterol binding protein-like 1A)
- Epm2aip1 (EPM2A interacting protein 1)
- Samd8 (sterile alpha motif domain containing 8)
- Scn1b (sodium channel, voltage-gated, type I, beta)
- Mtap (methylthioadenosine phosphorylase)
- Irx3 (Iroquois related homeobox 3)
- Pitx2 (paired-like homeodomain transcription factor 2)
- Ctsc (cathepsin C)
- Gadd45a (growth arrest and DNA-damage-inducible 45 alpha)
- Sln (sarcolipin)
- Clip4 (CAP-GLY domain containing linker protein family, member 4)
- Grk3 (G protein-coupled receptor kinase 3)
- Pld2 (phospholipase D2)
- Cbfb (core binding factor beta)
- Mipep (mitochondrial intermediate peptidase)
- P4ha1 (procollagen-proline, 2-oxoglutarate 4-dioxygenase (proline 4-hydroxylase), alpha 1 polypeptide)
- Rab40b (Rab40B, member RAS oncogene family)
- Six4 (sine oculis-related homeobox 4)
- Fcgrt (Fc fragment of IgG receptor and transporter)
- Sfrp2 (secreted frizzled-related protein 2)
- Mpdz (multiple PDZ domain crumbs cell polarity complex component)
- Arl2bp (ADP-ribosylation factor-like 2 binding protein)
- Enpep (glutamyl aminopeptidase)
- Mybph (myosin binding protein H)
- Inppl1 (inositol polyphosphate phosphatase-like 1)
- Adamtsl1 (ADAMTS-like 1)
- Psap (prosaposin)
- Deptor (DEP domain containing MTOR-interacting protein)
- Fap (fibroblast activation protein)
- Tbx1 (T-box 1)
- Coq3 (coenzyme Q3 methyltransferase)
- Cog6 (component of oligomeric golgi complex 6)
- Gpx3 (glutathione peroxidase 3)
- Ptprs (protein tyrosine phosphatase receptor type S)
- Slc19a2 (solute carrier family 19 (thiamine transporter), member 2)
- Nup160 (nucleoporin 160)
- Pik3ip1 (phosphoinositide-3-kinase interacting protein 1)
- Myl10 (myosin, light chain 10, regulatory)
- Ighm (immunoglobulin heavy constant mu)
- Nudt4 (nudix hydrolase 4)
- Kidins220 (kinase D-interacting substrate 220)
- BC023829
- Mlxip (MLX interacting protein)
- Ddah1 (dimethylarginine dimethylaminohydrolase 1)
- Ube2v2 (ubiquitin-conjugating enzyme E2 variant 2)
- Ccnt2 (cyclin T2)
- Ces1d (carboxylesterase 1D)
- Cilp (cartilage intermediate layer protein, nucleotide pyrophosphohydrolase)
- Ak4 (adenylate kinase 4)
- Crybb1 (crystallin, beta B1)
- Bmp5 (bone morphogenetic protein 5)
- Creg1 (cellular repressor of E1A-stimulated genes 1)
- Angpt1 (angiopoietin 1)
- Klhl8 (kelch-like 8)
- Qdpr (quinoid dihydropteridine reductase)
- Ap5m1 (adaptor-related protein complex 5, mu 1 subunit)
- Htatip2 (HIV-1 Tat interactive protein 2)
- Aldh1a1 (aldehyde dehydrogenase family 1, subfamily A1)
- BC052040
- Vasp (vasodilator-stimulated phosphoprotein)
- Ppm1l (protein phosphatase 1 (formerly 2C)-like)
- Zfp275 (zinc finger protein 275)
- Epb41 (erythrocyte membrane protein band 4.1)
- Tnfaip2 (tumor necrosis factor, alpha-induced protein 2)
- Zfp385b (zinc finger protein 385B)
- Peg3 (paternally expressed 3)
- Lgals3bp (lectin, galactoside-binding, soluble, 3 binding protein)
- Sh3kbp1 (SH3-domain kinase binding protein 1)
- Unc45b (unc-45 myosin chaperone B)
- Samtor (S-adenosylmethionine sensor upstream of mTORC1)
- Ccndbp1 (cyclin D-type binding-protein 1)
- Itga4 (integrin alpha 4)
- Abcc4 (ATP-binding cassette, sub-family C member 4)
- Cdc37l1 (cell division cycle 37-like 1)
- Twist1 (twist basic helix-loop-helix transcription factor 1)
- Hrc (histidine rich calcium binding protein)
- Kcng4 (potassium voltage-gated channel, subfamily G, member 4)
- Brms1l (breast cancer metastasis-suppressor 1-like)
- Tspan12 (tetraspanin 12)
- Setd7 (SET domain containing (lysine methyltransferase) 7)
- Cdo1 (cysteine dioxygenase 1, cytosolic)
- Ccng2 (cyclin G2)
- Thy1 (thymus cell antigen 1, theta)
- Tbx15 (T-box 15)
- Kcnc4 (potassium voltage gated channel, Shaw-related subfamily, member 4)
- Sh3bgr (SH3-binding domain glutamic acid-rich protein)
- Tmtc1 (transmembrane and tetratricopeptide repeat containing 1)
- Atl2 (atlastin GTPase 2)
- Exoc7 (exocyst complex component 7)
- Dkk3 (dickkopf WNT signaling pathway inhibitor 3)
- Bnip3l (BCL2/adenovirus E1B interacting protein 3-like)
- Acox1 (acyl-Coenzyme A oxidase 1, palmitoyl)
- Cep43 (centrosomal protein 43)
- Atg12 (autophagy related 12)
- Prkca (protein kinase C, alpha)
- Pcca (propionyl-Coenzyme A carboxylase, alpha polypeptide)
- Igfbp5 (insulin-like growth factor binding protein 5)
- Casr (calcium-sensing receptor)
- Maob (monoamine oxidase B)
- Kcnb1 (potassium voltage gated channel, Shab-related subfamily, member 1)
- Tmem52 (transmembrane protein 52)
- Bltp2 (bridge-like lipid transfer protein family member 2)
- Gtf3c3 (general transcription factor IIIC, polypeptide 3)
- Asb18 (ankyrin repeat and SOCS box-containing 18)
- Tpx2 (TPX2, microtubule-associated)
- Abcc5 (ATP-binding cassette, sub-family C member 5)
- Fzd4 (frizzled class receptor 4)
- C3 (complement component 3)
- Smarca1 (SNF2 related chromatin remodeling ATPase 1)
- Ube2h (ubiquitin-conjugating enzyme E2H)
- Mdga1 (MAM domain containing glycosylphosphatidylinositol anchor 1)
- Vamp5 (vesicle-associated membrane protein 5)
- Snrpn (small nuclear ribonucleoprotein N)
- Cdc42 (cell division cycle 42)
- Sesn1 (sestrin 1)
- Klhl30 (kelch-like 30)
- Ankrd33b (ankyrin repeat domain 33B)
- Atrx (ATRX, chromatin remodeler)
- Tmem37 (transmembrane protein 37)
- Lrtm2 (leucine-rich repeats and transmembrane domains 2)
